Organism: Homo sapiens
Source: Harmonizome dataset LINCS L1000 CMAP CRISPR Knockout Consensus Signatures
Set type: gene perturbation
Association: gene-gene associations by differential expression of gene A following perturbation of gene B
Measurement: gene expression by L1000 assay

Increased expression (250):
CHP1 CA2 LTF PRR7 CSTA TUBB2A CA12 STEAP1 S100A7 DEFB1 S100A9 SATB2 SLC1A1 PI3 TCN1 SERPINA3 MYB F12 SERPINF1 SERPINB3 HSD11B2 CARMIL1 KRT15 MMP12 CALML5
BBOX1 CXCL14 POSTN TLCD3A CEMIP GAS1 ENPP2 RAD23B SERPINB4 KRT6A SLC22A4 CYP1B1 NQO1 FXYD3 CLDN8 KRT5 ADI1 S100A8 CLCA4 FOXC1 MUC4 KRT6B POPDC3 C1QTNF3 BAALC
RARRES1 SPON1 PTBP3 CALML3 LCN2 SINHCAF POLE2 MDFIC PTGES ACSL1 PDZK1IP1 RPS4Y1 LORICRIN SPRR1B CRYBG1 IRF6 GREM1 KLK6 AQP9 LXN CXCL1 CRIP1 FAM171A1 ENO2 MED6
KRT1 PTPRZ1 MREG RGS10 HOXB7 SLC3A1 RNH1 DDX11 CEP68 MME SPINK5 MCOLN1 SUGCT ABHD5 SMPDL3A PCOLCE2 RETREG1 PITPNC1 EXPH5 FABP7 WFDC2 PBK SLC5A6 CXCL3 KLK7
AMDHD2 RCAN1 AEBP1 GMDS ADH1B FGFR1 PAK1 GRB7 CLCA2 MAFB EAF2 SSR3 LRP4 PTGER3 TFCP2L1 HMGA1 IMPA2 CRYM OCRL CRK LY6D EIF2S3 ADH1C TYRP1 PERP
SLC15A2 BPGM CD59 SLC4A1 S100A14 SOD2 ALDH3A1 CHRDL1 SLC27A2 RMND1 FAM117A YBX3 CEACAM5 IGFBP2 TXN CXCL2 GAD1 VSNL1 PIR GLDC MYBL2 INHBA AHNAK2 SDC1 HSPA4L
ATP6V0A4 IL7 GPHN RHOB EMX2 GLUL H1-2 KRT2 COBLL1 HOXB2 TRIM29 AKR1C3 COL18A1 GABRP ST6GAL1 FBXO28 TSPAN1 LIAS PDZK1 EFNA3 CXCL12 UGP2 ALDH5A1 BPHL SH3YL1
ARG1 ITPR2 FSCN1 CXCL5 CRYAB S100A12 RASGRP1 FXYD2 NIP7 ORC4 SELL SPRR1A PDZD8 TDP1 TXNL4B NMD3 CLCA1 ALAD PSMD3 PSME1 RPL14 FOXD1 CGREF1 ELANE ACVR1B
QDPR DCUN1D1 CALML4 TLK1 ESRP1 ABHD10 KRT14 EHF AQP3 SLURP1 KRT16 CLMN IL1R2 SYNE3 ODAM MSMB SDHAF3 RHOA CYP27B1 CPA3 RNASE2 TNC ITGA6 MPO KANK1
KAT7 AMACR SERPINB5 ECI2 MKI67 SLC25A5 PDK1 SYT1 RBM3 COL11A1 TGFA SNAP25 SYBU SEPTIN11 DRC9 DSG1 SOSTDC1 MIPEP ERI2 IVNS1ABP IER3IP1 SLC38A2 RHCG TFF1 CDT1

Decreased expression (249):
GNAS, DLK1, AMIGO2, MAGEA3, PEG10, PEG3, BST2, LIMCH1, PPP1R13B, IFI44L, GSTM3, DHRS2, TFPI2, ADGRF5, GOLGA8A, KRT18, TIMP1, KRT7, ZFPM2, IGF2BP3, HOPX, PLAAT3, C7, ISG15, CPE,
TNNC1, GNG11, EFNB2, TNS3, EXT1, MBL2, RHOBTB3, SCG5, TLE4, PBX1, ADGRL2, WT1, RGS5, DDR2, PHACTR2, ACTC1, EDNRA, GBP1, LDOC1, CKM, LY6E, LGALS3BP, KLHL41, DOCK9, XIC,
FBN2, FN1, RNASE1, MMP2, COL4A3, HSPB8, OAS1, HSPA1A, ARID4A, ANXA10, C1QA, MYOT, MEF2C, BCHE, MYBPC1, A2M, SLC38A1, MN1, PCP4, CX3CR1, NIBAN1, REEP1, C3, LRRC17, PTP4A3,
ZBTB20, TTN, PLEKHM1, ALDH1A2, VNN1, COL4A5, HERC5, SMARCA1, NELL1, RB1, FBXW12, SLCO3A1, FXYD6, AREG, ELF4, PTN, PDE10A, CXCL10, PJA1, KCNK3, MYL1, IL13RA2, ATP8B1, RFTN1, FGG,
DYNLL1, SMAD3, COL4A6, TNNI2, CADM1, PDLIM5, ENG, PDGFC, MPRIP, OAS2, C1QB, NFKBIE, TBX3, ALOX5, EIF4G3, CBS, ZNF160, IFI27, SOBP, IL32, PCDH17, TNNI1, AMOTL2, NES, IFIT1,
RGS16, TBL1X, SMARCC2, FOXF1, TACSTD2, ARHGDIB, GPX3, TCF4, MYBPC2, PDE8B, ABAT, TOX, RGS4, SYNM, LAMB1, OGN, FIS1, GPR20, IFIT2, LDB3, ITM2A, GLS, IGF1, STAB1, WFS1,
ANKRD11, NBPF10, PLCB3, AMH, PFDN4, NAV2, VSIG4, CTSZ, CSRP3, GNA11, MAGED2, SKIC2, FRMD4B, CXCL13, DRAP1, GGT1, MYL2, PXDN, ZNF512B, ENC1, KRT8, MYL4, CUX1, MEIS2, GIMAP4,
MYOM1, RRBP1, XAF1, STC2, OAS3, PLAT, GTPBP2, QKI, MEG3, RYR1, SERPINB8, DYNC1LI2, AUTS2, MYL6B, PRR11, CCND3, ELOB, FBXO21, CHD4, WARS1, CHGB, AGR2, FXYD5, PLK2, NDUFB2,
PLAGL1, CAVIN1, USP13, PIN1, FLRT2, PNMA2, NKX2-1, ACTA1, CDH11, PAM, IRAK1, HPGD, ITGA3, TPM3, NCOA3, SLC25A24, UBR4, DUSP4, ATP2A2, SPIN1, MYOZ2, HHEX, RASL12, MXRA7, COLEC11,
AGRN, BTBD3, MAGEA12, SLPI, NIT1, MAF, HLA-DQA1, SLIT2, MAP3K7CL, PDLIM3, BBX, SNX7, GRK5, FZD10, PLEKHO1, WWC3, LMO3, ENO3, PLXNC1, MYL11, TNNT1, FAM50A, GGTLC1, TNIK

Gene list: SLC5A1
solute carrier family 5 (sodium/glucose cotransporter), member 1. This gene encodes a member of the sodium-dependent glucose transporter (SGLT) family. The encoded integral membrane protein is the primary mediator of dietary glucose and galactose uptake from the intestinal lumen. Mutations in this gene have been associated with glucose-galactose malabsorption. Multiple transcript variants encoding different isoforms have been found for this gene. [provided by RefSeq, Jan 2012] (NCBI Entrez Gene Database, 6523)
Link: https://ncbi.nlm.nih.gov/gene/6523
